# vemurafenib DB08881 human GSE37441 sample 2559

Organism: Homo sapiens
Source: Enrichr library Drug Perturbations from GEO
Set type: genes differentially expressed after treatment with a drug or compound
Resource: http://www.ncbi.nlm.nih.gov/geo/

Up-regulated or higher (271):
MIR586, KHDC4, ATP5PO, SDHD, MZT2A, RPL15, PLEKHG4, PRRT1, TGM7, MTMR12, IK, MIR34A, DYNLT1, SLC35D4, HRCT1, TAF7, MAL2, CFAP47, ESYT2, STIP1, EMC7, BORA, ELK3, DTWD1, C5orf15,
SLC3A1, SVBP, MIR1185-1, PRR11, PELP1, TTYH3, LOC283332, AMH, NRM, TPI1P2, GMPS, NREP, DHRS7B, ID3, NFRKB, BET1L, MIR614, PIMREG, GLA, PRRT2, ERH, EP300, RDX, COMMD6, MINAR1,
C2CD5, SCAMP4, MIA, CHEK1, FKBP1AP1, TUFM, USE1, SCO1, ZFAND1, TBX21, SLC11A2, DNAL4, NBAS, ADAMTS1, XPO7, ADCK5, AAMDC, ZNF135, RPS6KA6, FAM171A2, APOOL, FCMR, BORCS8-MEF2B, CCDC97, LOC102723617,
TTI2, CCDC51, PRKAB2, SNORA14B, DHX35, MTCH2, TRMU, GNAQ, CASD1, GNG11, CCNB2, TRMT61A, PARP14, KBTBD11, METTL3, TLN1, MED10, NUPR1, CNPPD1, USP5, DEXI, AGAP2-AS1, RAB33A, PDAP1, SNTA1,
TCF3, PSMD11, MCM2, DENND10, IMPA2, GET3, CHCHD3, POLG, CRNKL1, PEBP1, CYRIA, NAXE, TPMT, LXN, FOSB, PLEKHS1, SPMIP4, NNMT, MLST8, MARCHF5, FRG1, XPA, ATXN7L2, SCG5, THAP12,
DNMT1, GADD45B, FERRY3, RGS9BP, NDUFV1, GSTK1, FDPS, DPCD, ERV3-1, ASPNAT, HTR7P1, IFITM1, SKIC3, STC1, PHLPP2, PEX19, STAT5B, BDKRB2, LZTR1, GOLT1B, WDR83, TINAGL1, ZDHHC2, THOC5, GOLGA1,
NDE1, CITED2, ABCB6, SRRM2, ADCY9, YKT6, FAM107B, NACA4P, KIF13B, ST3GAL2, UCHL3, PDCD11, MVD, MT1X, ZNF675, DDT, RGS2, RGMA, UTP4, POLDIP2, BICRAL, MRPS5, PPP1R11, NKAPD1, R3HDM4,
SNORA70, SNORA25, SNORA32, LTO1, HLA-DRB3, CRYGC, LMNTD1, IGFALS, RASSF9, ZNF628, SRRT, SPSB3, NRIP1, SSPN, LAPTM5, NDUFS4, POLR2E, NDUFAB1, PITPNA, MIR9-1, ERGIC1, EIF4B, IFTAP, PBK, FBXW9,
AUTS2, RNF20, MSS51, PSMD8, NMRAL1, AARD, PSMA3, TCF24, KTN1, ADAMTS17, MIR181A2HG, DNAJC25, LOC285422, POM121L4P, RFC2, RPS12, VRK1, HDAC10, ZNG1C, DNAJC8, TLK1, C6orf136, HAUS1, NDUFA11, SNORA81,
YIPF1, TNS3, PP12613, TSR2, ZNF256, VPS25, SLC9A7, CIRBP, SSBP1, PET100, PRPSAP1, VAMP2, CIART, LARGE2, RNASEH1, LMAN1L, TMEM14A, DDX10, RAP2C-AS1, EFNA1, NSMF, TSSK3, CENPU, NEO1, LINC01165,
SNHG1, EEF1G, AGA, PRR3, PRMT2IP, RPL7A, SCARNA10, ZNF77, MEX3B, IAH1, CMBL, KLHL23, ILF3, RNY3, CRYL1, H3-5, TOMM5, EIF4EBP2, ZFP30, ACTBL2, AURKB

Down-regulated or lower (329):
AAGAB ABHD6 ACSS1 AKR7A2 ALMS1 ALPP ANKLE2 ANKRD54 ANO8 AOC4P AP4E1 APEX2 AQP11 AQP12B ARHGAP22 ARHGEF10 ARL4C ATP6V1B2 BCDIN3D BMP1 BMP4 C1QTNF9 CACFD1 CAPG CCN1
CCN2 CCNF CD44 CDC26 CDC42EP2 CDKN2D CEL CEMIP2 CEP350 CHST15 CIAO2B CIB1 CIMIP6 CLEC16A CLEC4M CMTM6 CNOT11 COLGALT1 COMMD2 COPA COPZ2 CPSF1 CRIM1 CRIP2 CRIP3
CRYZ CSF2 CSF3 CSNK2A2 CTAGE11P CXCL1 CXCL8 CYGB CYP4F8 DDX1 DFFB DHFR DLL1 DMRTA2 DNAAF3 DNM1 DOHH DUSP1 DUSP19 DUSP4 DUSP5 DUSP6 EDRF1 EFCAB14 EHBP1L1
EIF2AK3 EIF2B2 EIF4EBP1 EIF4G3 EML2 ENO1 EPHA2 ERRFI1 ETV3L F3 F8A3 FAM170B FAM238A FAM43A FASTKD1 FAT2 FCGRT FLRT2 FOSL1 FXR2 G0S2 GALNS GBA1LP GCHFR GLT1D1
GNA15 GOLGA8A GPAA1 GPR137B GTF3A HAUS2 HBEGF HECTD3 HEG1 HES1 HEXD HINT2 HIRA HIVEP2 HNRNPU HOMER3 HSD17B8 HSPA1B IDH2 IER3 IFFO2 IGFBP6 IL1B IL6 INPP4B
INTS15 JUN KBTBD8 KCNJ2 KCNN4 KIAA0408 KIAA2013 KLC1 KLF6 KLHL34 KNCN KRTCAP2 LARS1 LCN2 LDLR LEFTY2 LELP1 LGI3 LIF LINC00159 LINC00533 LINC01144 LLPH LMAN2L LMBR1
LMNB1 LOC100128288 LOC653653 LRP12 LRRFIP1 LTA LTB MAP2K2 MAPRE1 MAVS MCCC1 MDH1 MED6 METRN MGC72080 MIB2 MIDN MIR1282 MIR221 MIR610 MIR635 MIR638 MKI67 MPC2 MSANTD3
MT1G MTF1 MTREX MTRFR MYC MYDGF NAXD NCAPD2 NDUFB10 NFE2L2 NINJ1 NMT1 NOB1 NTHL1 OAZ2 OPRD1 OR3A3 ORAI1 PAPSS2 PDIA4 PDK2 PDSS2 PDZK1IP1 PES1 PHF23
PHLDA1 PIAS4 PLAU PLEKHF1 POLG2 POLR3E PPP1R18 PPP1R3F PPP4R3B PRADC1 PRELID1 PRICKLE3 PRKX PRPF6 PRR14 PRSS45P PTGER4 PYCR3 R3HCC1 REEP3 RFPL1 RGS4 RIC8B RNF24 RSBN1
RSPRY1 RTL6 RUSC1 SAFB SAMD1 SAMD10 SBF1 SCARNA27 SEC24D SERTAD4 SF3B2 SH2B2 SH3BGRL3 SH3RF2 SIN3A SKI SKIC2 SLC20A1 SLC2A3 SLC2A4RG SLC39A11 SLX4 SMAD7 SMCR8 SNAI2
SNORA24 SNORA3B SNORA6 SNORA73A SNORD12C SNORD36C SNX2 SOCS1 SOCS6 SOX9 SPRY2 SRM SSTR2 ST6GALNAC6 STARD10 STEAP4 STK35 STK4 STX1A STX3 SUCLG2-DT SUPV3L1 TACO1 TANGO2 TARBP1
TBCC TCHH TELO2 TFAM TFAP2C TFB1M THAP10 THBS2 TIMM13 TIMP1 TK2 TKT TLE1 TLR8 TMEM160 TMEM87B TMPRSS11B TNFRSF11B TOB2 TOMM40 TOMM70 TONSL TOR3A TOR4A TP53I13
TRIM27 TTR TUSC1 UBE2H UBE2NL UBE2O UBR4 UHRF2 UROD USP30 VEGFA VPS37B VPS37D WDR74 WRAP73 XRCC2 YRDC YTHDF1 ZDHHC18 ZMYM4 ZNF26 ZNF286B ZNF444 ZNF445 ZNF605
ZNF622 ZNF786 ZNF79 ZNF805

Study: GSE37441
